Set: Terfenadine-750 mg/kg in CMC-Rat-Heart-5d
Species: Rattus norvegicus
Database: Enrichr library DrugMatrix
Set type: genes differentially expressed in rat or human cells and tissues after a compound
Resource: https://ntp.niehs.nih.gov/drugmatrix/

Up-regulated or higher (302):
Acaa2 Acat1 Ackr3 Acox1 Actn2 Agl Ak3 Aldh6a1 Amfr Anapc11 Ankmy2 Anp32a Anp32e Anxa5 Aqp7 Arf4 Arl2bp Arl8b Armc10 Atad1 Atp1b1 Atp5f1c Atp5mc1 Atp6v1c1 Bag3
Baiap2 Bcas2 Bckdhb Bfar Bhlhe41 Bri3 Bud31 Bzw1 Bzw2 C10h17orf58 C1qbp Canx Ccdc47 Ccng1 Cd36 Cd63 Cdc42 Cdc50a Cert1 Churc1 Ciapin1 Cidea Cipc Cisd1 Clp1
Clu Coa5 Commd8 Coprs Copz1 Coq7 Cox6a2 Cox7a2l Cox8b Cpt1a Cr1l Csde1 Csrp3 Ctnnal1 Cx3cl1 Cxxc5 Cyb5b Cycs Cyp2e1 Dab2ip Dcn Ddc Ddi2 Ddx27 Decr1
Dnaja2 Dnajb6 Dnajc8 Dnajc9 Dram2 Dusp7 Dync1li2 Ece1 Eef1b2 Eef1g Ehd1 Eif3g Eif3h Eif4ebp1 Eif5 Emc3 Ephx1 Etf1 Etfb Fam111a Fam162a Fcf1 Fgl2 Fh Fhl1
Fitm2 Fmc1 Folr1 Fyttd1 G0s2 Gabarap Gadd45a Gbe1 Glul Gnb1 Gpc1 Gpcpd1 Gpr21 Gtf2h5 Hadhb Hbs1l Herpud1 Hmga2 Hmgb1 Hmgn1 Hprt1 Hspb6 Hspb7 Htra3 Id3
Igfbp6 Itgb1 Ivns1abp Kansl2 Kat2b Klc1 Kmt5c Lamtor2 Larp4b Ldaf1 Lgals3 Lmcd1 Lmod2 LOC100125365 LOC494529 LOC685548 Lsm14a Luc7l2 Lypla2 Lzts2 Map2k1 Mdh1 Med1 Mfge8 Mgp
Mlip Mrfap1 Mrpl43 Mrps18b Mrps30 Mrps35 Mrps7 Mtarc2 Mylk3 Mypn Nap1l4 Napa Ndufa3 Ndufa5 Ndufb11 Ndufb7 Nfe2l2 Nfib Nme2 Npm1 Nr0b2 Nr1d2 Nrbp2 Nsmaf Nsun2
Nup153 Optn Palm2akap2 Pcbp1 Pcbp4 Pdk2 Pdk4 Pdp1 Pecr Penk Perp Pgap6 Pkig Plaat3 Pln Pnpla2 Pola2 Pole4 Popdc2 Ppp2ca Ppp3ca Prkag1 Psenen Psma1 Psma2
Psma4 Psma6 Psmc1 Psmd2 Psmd6 Ptgr1 Ptpn11 Pts Puf60 Pxmp2 Rab11fip5 Rab6a Rack1 Rapgef5 Rbm3 Rbm8a RGD1561181 Rgs5 Rheb Rhoa Rnase4 Rnasek Rnps1 Rock2 Rpl10a
Rpl12 Rpl21 Rpl23 Rpl29 Rpl32 Rpl39 Rps10 Rps11 Rps15 Rps19 Rps20 Rps3a Rps6 Rps8 Rpsa Rraga RT1-Da S100a4 S100a9 Sdcbp Selenoh Sesn1 Sf3b2 Sfr1 Slc16a1
Slc25a4 Sln Snrpb Snrpel1 Sod1 Sparcl1 Srgn Srsf5 Stat3 Stmp1 Sub1 Suclg1 Dst Sumo3 Sypl1 Tcp1 Tcp11l2 Thada Timm23 Timp2 Tle5 Tmed10 Tmem126a Tmem147 Tmod1
Tmod3 Tmt1a Tnfsf12 Tns1 Tpm4 Trappc13 Trim72 Trnt1 Tsen34 Tubb4b Txnip Ube2j2 Ube2r2 Ube2z Ubl3 Uqcrh Use1 Vamp5 Vdac2 Washc3 Wbp2 Ybx1 Ybx3 Ypel3 Zbtb7a
Zdhhc4 Zfp36l1

Down-regulated or lower (298):
Gfm1, Me3, Plpp3, Spink8, Kmt2b, Hhatl, Wsb2, Tpt1, Phpt1, Akt1, Atp2b1, Hrc, Arhgap21, Hnrnpm, Hk1, Trak2, Tmem65, Srsf11, Ubr7, Ccdc141, Acot13, Slc25a3, Vdac3, Ppif, Bgn,
Ccdc80, Tmem184b, Furin, Bola3, Sparc, Pcsk6, S100a1, Plekhf1, Clybl, Cryab, Strn4, Fth1, Iqsec2, Atp5mf, Ndufb5, Arap1, Mpc1, Hcfc1r1, Pgk1, Pdk1, Sulf2, Mlycd, Camk1, Prkra, Tmem38a,
Mims1, Rtl8a, Sert1, Cox5a, Lage3, Ndufv2, Pacsin2, Slc4a1ap, Hacd1, Pabir1, Uqcrc2, Smpd1, Dennd2b, Chd4, Hltf, Dek, Rcan2, Psmb7, Dmac1, Alpk3, Efr3a, Skic8, Igfbp5, Rab3a, Pnrc1,
Ccni, Ldhal1, Depp1, Prph, Sptbn1, Guk1, Akr1b1, Eif4e2, Cavin2, Atp5mc3, Crat, Mxd4, Pdia3, Fhl2, Grn, Pdlim1, Ctsl, Dnajc15, Miga2, Tpd52l1, Pgam1, Dyrk2, Selenop, Pdlim3, Fabp4,
Eps8, Selenow, Raly, Col5a1, Ivd, Zeb1, Mpst, Vegfb, Mrps33, Mrpl15, Acadm, Sdhb, Slc38a2, Postn, Kgd4, Eef2, Adamtsl4, Sorbs2, Dnpep, Tuba1b, Gclm, Hspa8, Araf, Maged2, Atp5po,
Col4a1, Ppp1r3c, Stx17, Ppp2r1b, Fbxl5, Lamp1, Pcca, Cbx6, Sltm, Acsl1, Pkdcc, Dsp, Strip1, Timp4, Tnni3, Col4a5, Ctdsp1, Tob2, Plat, Ubr5, Phldb1, Obscn, Cav1, Slc4a3, Nnt,
Irf9, Mcrip2, Eci3, Mrps23, Casq2, Man1c1, Sh3bgr, P4hb, Nlgn2, Ccn2, Tppp3, Ywhah, Trim35, Ldha, Pla2g5, Slc35f5, Kcna2, Dot1l, Acadvl, Cops6, RGD1561117, Col5a3, Naxe, Xirp1, Kcnk3,
Rpl6, Inpp5a, Ctbp1, Dhrs11, Nrep, Casq1, Cox7b, Scoc, Snapin, Ptges2, Psme4, Ucp2, Acads, Atp5f1d, Dffa, Col6a1, Ltbp4, Apln, Cpt2, Loxl1, Dusp3, Tsc22d1, Selenof, Col6a3, Hspe1,
Psme1, Acad8, Bmal1, Pcmtd2, Myh9, Tarbp2, Eln, Cs, Akt2, Babam2, Acta1, Dctn5, Btbd1, Alas2, Bckdk, Nptxr, Tnni3k, Macrod1, Tln1, Pmp22, Abra, Tpm1, Smtn, Ghdc, Coq10a,
Mmp15, Atp5mc2, Cope, Mast4, Pklr, Phospho1, Coq3, Afg3l2, Plxnd1, Ndufb8, Slc12a7, Rrad, Tmem14c, Bsg, Hrg, Chst10, Doc2g, Tfrc, Hspa5, Hopx, Ndrg4, Ntmt1, Dlat, Plec, Slain2,
Pgp, Tmem223, Rmi1, Fbxw5, Lrrc4b, Abi3bp, Vegfa, Alas1, Samm50, Sdhd, Atp5pb, Immt, Mrpl28, Rhoc, Cavin1, Lix1l, Mavs, Dennd5a, Myadm, Glod5, Ndufb10, Schip1, Htra1, Tgm2, Nudt4,
Shank3, Mef2a, Trim63, Ola1, Fblim1, Ppp1r18, Kcnt1, Ibsp, Src, Smad5, Ndufs7, Kiaa1191, Spop, Mrps5, Adora3, Dusp8, Myl3, Adprhl1, Dnaaf9, Psmb3, Clic2, Hand1, Lynx1
